BRD-K23875128_Rho kinase inhibitor III [rockout]_HA1E_24.0_h_10.0_um
Homo sapiens, Harmonizome dataset LINCS L1000 CMAP Signatures of Differentially Expressed Genes for Small Molecules

Set type: small molecule perturbation
Association: gene-small molecule associations by differential expression of gene following small molecule perturbation
Measurement: gene expression by L1000 assay

Increased expression (23):
- 1060P11.3
- ADM (adrenomedullin)
- BPHL (biphenyl hydrolase like)
- BPIFA1 (BPI fold containing family A member 1)
- CEBPD (CCAAT enhancer binding protein delta)
- CRKL (CRK like proto-oncogene, adaptor protein)
- DDX3Y (DEAD-box helicase 3 Y-linked)
- DEPP1 (DEPP autophagy regulator 1)
- EIF1AY (eukaryotic translation initiation factor 1A Y-linked)
- FKBP5 (FKBP prolyl isomerase 5)
- GADD45B (growth arrest and DNA damage inducible beta)
- GLUL (glutamate-ammonia ligase)
- GRB7 (growth factor receptor bound protein 7)
- HLA-DQA1 (major histocompatibility complex, class II, DQ alpha 1)
- HLA-DQB1 (major histocompatibility complex, class II, DQ beta 1)
- KDM5D (lysine demethylase 5D)
- LAMP3 (lysosome associated membrane protein 3)
- LIMCH1 (LIM and calponin homology domains 1)
- NEFL (neurofilament light chain)
- PSMF1 (proteasome inhibitor subunit 1)
- RPS4Y1 (ribosomal protein S4 Y-linked 1)
- SERPINE1 (serpin family E member 1)
- TSC22D3 (TSC22 domain family member 3)

Decreased expression (40):
CXCL12, CEP15, CCND2, ANXA3, INSIG1, TBX3, CXCL8, SORD, COL6A2, GLIPR1, PHLDA1, MXRA7, UAP1, RASA1, ZMIZ1, LCN2, TPBG, TCN1, CD44, HEPH, JCHAIN, RHOBTB3, GAS1, JUN, CSGALNACT1,
NET1, QPCT, MARCKSL1, OLFM4, CRISP3, CLIC3, ID4, PDZK1IP1, IER3, CXCL5, G0S2, XIST, MOK, DHRS2, LXN
